BRD-K20755323_-666_A549_24.0_h_40.0_um
Homo sapiens, Harmonizome dataset LINCS L1000 CMAP Signatures of Differentially Expressed Genes for Small Molecules

Set type: small molecule perturbation
Association: gene-small molecule associations by differential expression of gene following small molecule perturbation
Measurement: gene expression by L1000 assay

Increased expression (80):
- LAMB3 (laminin subunit beta 3)
- CLIC4 (CLIC family member 4)
- S100P (S100 calcium binding protein P)
- SARS1 (seryl-tRNA synthetase 1)
- CAV1 (caveolin 1)
- SOBP (sine oculis binding protein homolog)
- ALDH1A3 (aldehyde dehydrogenase 1 family member A3)
- STC2 (stanniocalcin 2)
- NUPR1 (nuclear protein 1, transcriptional regulator)
- CXCL3 (C-X-C motif chemokine ligand 3)
- GPRC5A (G protein-coupled receptor class C group 5 member A)
- ANXA3 (annexin A3)
- RTN1 (reticulon 1)
- LAMP3 (lysosome associated membrane protein 3)
- CD163 (CD163 molecule)
- DDIT3 (DNA damage inducible transcript 3)
- WARS1 (tryptophanyl-tRNA synthetase 1)
- KLF4 (KLF transcription factor 4)
- TSC22D3 (TSC22 domain family member 3)
- RRBP1 (ribosome binding protein 1)
- MOCOS (molybdenum cofactor sulfurase)
- TRIB3 (tribbles pseudokinase 3)
- EGR1 (early growth response 1)
- SLC3A2 (solute carrier family 3 member 2)
- MGLL (monoglyceride lipase)
- ACKR3 (atypical chemokine receptor 3)
- PCK2 (phosphoenolpyruvate carboxykinase 2, mitochondrial)
- MARS1 (methionyl-tRNA synthetase 1)
- PHGDH (phosphoglycerate dehydrogenase)
- NAV2 (neuron navigator 2)
- PTP4A3 (protein tyrosine phosphatase 4A3)
- HDLBP (high density lipoprotein binding protein)
- 1060P11.3
- GRB10 (growth factor receptor bound protein 10)
- CREB3L2 (cAMP responsive element binding protein 3 like 2)
- H1-0 (H1.0 linker histone)
- RPS6KA2 (ribosomal protein S6 kinase A2)
- ASAP2 (ArfGAP with SH3 domain, ankyrin repeat and PH domain 2)
- ARMCX3 (armadillo repeat containing X-linked 3)
- FHL1 (four and a half LIM domains 1)
- MAP1B (microtubule associated protein 1B)
- ME2 (malic enzyme 2)
- ATF4 (activating transcription factor 4)
- SERPINE1 (serpin family E member 1)
- YARS1 (tyrosyl-tRNA synthetase 1)
- KCNN4 (potassium calcium-activated channel subfamily N member 4)
- GSDME (gasdermin E)
- HBEGF (heparin binding EGF like growth factor)
- ATF3 (activating transcription factor 3)
- SRGN (serglycin)
- CD55 (CD55 molecule (Cromer blood group))
- CYP1B1 (cytochrome P450 family 1 subfamily B member 1)
- PYGB (glycogen phosphorylase B)
- PSAT1 (phosphoserine aminotransferase 1)
- FKBP11 (FKBP prolyl isomerase 11)
- SFN (stratifin)
- PMAIP1 (phorbol-12-myristate-13-acetate-induced protein 1)
- PAM (peptidylglycine alpha-amidating monooxygenase)
- ARHGEF2 (Rho/Rac guanine nucleotide exchange factor 2)
- TSPYL5 (TSPY like 5)
- LHFPL2 (LHFPL tetraspan subfamily member 2)
- STT3A (STT3 oligosaccharyltransferase complex catalytic subunit A)
- LARP6 (La ribonucleoprotein 6, translational regulator)
- ASNS (asparagine synthetase (glutamine-hydrolyzing))
- CRELD2 (CRELD disulfide isomerase 2)
- SLC7A11 (solute carrier family 7 member 11)
- EPAS1 (endothelial PAS domain protein 1)
- SYNJ2 (synaptojanin 2)
- TPBG (trophoblast glycoprotein)
- SOCS2 (suppressor of cytokine signaling 2)
- CTSH (cathepsin H)
- ENPP4 (ectonucleotide pyrophosphatase/phosphodiesterase 4)
- FXYD3 (FXYD domain containing ion transport regulator 3)
- KYNU (kynureninase)
- WIPI1 (WD repeat domain, phosphoinositide interacting 1)
- PTGES (prostaglandin E synthase)
- CEACAM6 (CEA cell adhesion molecule 6)
- FAM171A1 (family with sequence similarity 171 member A1)
- ZNF423 (zinc finger protein 423)
- CALU (calumenin)

Decreased expression (61):
- ASPM (assembly factor for spindle microtubules)
- ATP5MJ (ATP synthase membrane subunit j)
- AURKA (aurora kinase A)
- AURKB (aurora kinase B)
- BCL6 (BCL6 transcription repressor)
- BUB1 (BUB1 mitotic checkpoint serine/threonine kinase)
- CCNA2 (cyclin A2)
- CCNB2 (cyclin B2)
- CCNF (cyclin F)
- CD36 (CD36 molecule (CD36 blood group))
- CDC20 (cell division cycle 20)
- CDK1 (cyclin dependent kinase 1)
- CDKN3 (cyclin dependent kinase inhibitor 3)
- CKS2 (CDC28 protein kinase regulatory subunit 2)
- CRYZ (crystallin zeta)
- CX3CR1 (C-X3-C motif chemokine receptor 1)
- CXCL14 (C-X-C motif chemokine ligand 14)
- DLGAP5 (DLG associated protein 5)
- DTL (denticleless E3 ubiquitin protein ligase adapter)
- EDNRB (endothelin receptor type B)
- FEN1 (flap structure-specific endonuclease 1)
- GINS2 (GINS complex subunit 2)
- H2AX (H2A.X variant histone)
- HADH (hydroxyacyl-CoA dehydrogenase)
- HES1 (hes family bHLH transcription factor 1)
- HOXC6 (homeobox C6)
- HPGD (15-hydroxyprostaglandin dehydrogenase)
- HSPA8 (heat shock protein family A (Hsp70) member 8)
- IDI1 (isopentenyl-diphosphate delta isomerase 1)
- IGF2BP3 (insulin like growth factor 2 mRNA binding protein 3)
- IMPA2 (inositol monophosphatase 2)
- ITGAE (integrin subunit alpha E)
- JPT1 (Jupiter microtubule associated homolog 1)
- KPNA2 (karyopherin subunit alpha 2)
- LBH (LBH regulator of Wnt signaling pathway)
- MAFB (MAF bZIP transcription factor B)
- MARCKSL1 (MARCKS like 1)
- MSH6 (mutS homolog 6)
- NARF (nuclear prelamin A recognition factor)
- NDC80 (NDC80 kinetochore complex component)
- NUSAP1 (nucleolar and spindle associated protein 1)
- OIP5 (Opa interacting protein 5)
- PCLAF (PCNA clamp associated factor)
- PKM (pyruvate kinase M1/2)
- PLK1 (polo like kinase 1)
- PPIF (peptidylprolyl isomerase F)
- PRSS23 (serine protease 23)
- RARRES2 (retinoic acid receptor responder 2)
- RNF128 (ring finger protein 128)
- SELENOP (selenoprotein P)
- SKP2 (S-phase kinase associated protein 2)
- SMPDL3A (sphingomyelin phosphodiesterase acid like 3A)
- SUV39H1 (SUV39H1 histone lysine methyltransferase)
- TACC3 (transforming acidic coiled-coil containing protein 3)
- TCF4 (transcription factor 4)
- TGFBR2 (transforming growth factor beta receptor 2)
- TOP2A (DNA topoisomerase II alpha)
- TTK (TTK protein kinase)
- TUBB4B (tubulin beta 4B class IVb)
- VCAN (versican)
- VRK1 (VRK serine/threonine kinase 1)
